Gene list: CPC006 HEPG2 6H-rottlerin ncgc00025228-11-9.68
Species: Homo sapiens
Database: Enrichr library LINCS L1000 Chem Pert
Set type: genes differentially expressed after treatment with a drug or compound
Resource: https://clue.io/

Up-regulated or higher (71):
PTPRF, ASB6, ASB4, SMNDC1, CEP85, CCL25, CPN2, AK2, ADH5, CCDC59, BMP10, ATP2B3, HAVCR1, USP22, SUB1, CALU, ARHGAP35, APOOL, HTR5A, ALPG, C11orf71, CARMIL1, REEP5, NPR2, DMWD,
CACNG5, ARIH1, ATP5MJ, CRBN, APBA1, WSB1, IKBKE, DTNA, HOMER2, C1orf35, MTCL1, CD207, SLC14A2, SLC5A6, DPYSL3, DNASE1L2, JPT2, CREB1, HNRNPH2, CHKB, GPR137, AHCYL2, GLP2R, HIGD1B, CD80,
RAC2, DSP, NABP1, LAP3, ZXDB, ATXN2L, CYP51A1, UTP14A, CAPN10, ATP6V0A1, ARHGAP33, EPOR, CLN5, HNF4G, ELK4, CALY, DUSP7, DEFB1, EIF1AX, EN1, SH3BP5

Down-regulated or lower (38):
ADRB1, AGL, APOC4, B4GALT7, BRCA2, BUB1, CDC16, CENPC, CHN2, CNIH1, CNOT3, CNOT4, CNOT8, COX7C, CPA2, CRYGC, DDX27, DHRS2, DNAH3, DSG2, EML3, ENOPH1, FAHD2A, GINS3, HADHB,
HFE, IFI44L, IGFBP1, INHBE, ITGA2B, MAP2K2, MTMR7, NCR3, NRP1, PDE4DIP, PHC1, PSME2, STX4
